CPC020 VCAP 6H-19-norethindrone-10.0
Homo sapiens, Enrichr library LINCS L1000 Chem Pert

Set type: genes differentially expressed after treatment with a drug or compound
Resource: https://clue.io/

Up-regulated or higher (67):
- AAGAB (alpha and gamma adaptin binding protein)
- ABL1 (ABL proto-oncogene 1, non-receptor tyrosine kinase)
- ADH5 (alcohol dehydrogenase 5 (class III), chi polypeptide)
- AFF3 (ALF transcription elongation factor 3)
- AHR (aryl hydrocarbon receptor)
- AMDHD2 (amidohydrolase domain containing 2)
- APBA1 (amyloid beta precursor protein binding family A member 1)
- ARFGAP2 (ARF GTPase activating protein 2)
- ARFIP1 (ARF interacting protein 1)
- ARHGAP28 (Rho GTPase activating protein 28)
- ARHGAP35 (Rho GTPase activating protein 35)
- ARID4B (AT-rich interaction domain 4B)
- ARID5B (AT-rich interaction domain 5B)
- ASPN (asporin)
- ATAD2 (ATPase family AAA domain containing 2)
- ATF7IP (activating transcription factor 7 interacting protein)
- ATP11B (ATPase phospholipid transporting 11B (putative))
- BAG4 (BAG cochaperone 4)
- BCAT1 (branched chain amino acid transaminase 1)
- BRD3OS (BRD3 opposite strand)
- BTD (biotinidase)
- C5 (complement C5)
- CA12 (carbonic anhydrase 12)
- CAPN10 (calpain 10)
- CCDC144A (coiled-coil domain containing 144A)
- CCR1 (C-C motif chemokine receptor 1)
- CD84 (CD84 molecule)
- CFAP45 (cilia and flagella associated protein 45)
- CILP (cartilage intermediate layer protein)
- CPS1 (carbamoyl-phosphate synthase 1)
- CRCT1 (cysteine rich C-terminal 1)
- DDIT4 (DNA damage inducible transcript 4)
- DNAJC4 (DnaJ heat shock protein family (Hsp40) member C4)
- DSG2 (desmoglein 2)
- EGFR (epidermal growth factor receptor)
- ERG (ETS transcription factor ERG)
- ERG28 (ergosterol biosynthesis 28 homolog)
- FAM90A1 (family with sequence similarity 90 member A1)
- FBN2 (fibrillin 2)
- FZD1 (frizzled class receptor 1)
- GLP1R (glucagon like peptide 1 receptor)
- GPD2 (glycerol-3-phosphate dehydrogenase 2)
- GPR161 (G protein-coupled receptor 161)
- GSTZ1 (glutathione S-transferase zeta 1)
- HLA-DRB6 (major histocompatibility complex, class II, DR beta 6 (pseudogene))
- HSPD1 (heat shock protein family D (Hsp60) member 1)
- ICAM1 (intercellular adhesion molecule 1)
- IFNA2 (interferon alpha 2)
- IL16 (interleukin 16)
- INVS (inversin)
- KLK13 (kallikrein related peptidase 13)
- LSM14A (LSM14A mRNA processing body assembly factor)
- MARS1 (methionyl-tRNA synthetase 1)
- MBNL1 (muscleblind like splicing regulator 1)
- MKNK1 (MAPK interacting serine/threonine kinase 1)
- NCK2 (NCK adaptor protein 2)
- PLS1 (plastin 1)
- PSMD9 (proteasome 26S subunit, non-ATPase 9)
- PTK2B (protein tyrosine kinase 2 beta)
- RASGRF1 (Ras protein specific guanine nucleotide releasing factor 1)
- RNH1 (ribonuclease/angiogenin inhibitor 1)
- RPIA (ribose 5-phosphate isomerase A)
- SORBS3 (sorbin and SH3 domain containing 3)
- TPI1 (triosephosphate isomerase 1)
- TRAPPC6A (trafficking protein particle complex subunit 6A)
- WWC2 (WW and C2 domain containing 2)
- ZSCAN2 (zinc finger and SCAN domain containing 2)

Down-regulated or lower (53):
- AGXT (alanine--glyoxylate aminotransferase)
- AKT1 (AKT serine/threonine kinase 1)
- ANGPTL4 (angiopoietin like 4)
- AP1S1 (adaptor related protein complex 1 subunit sigma 1)
- ARL4A (ARF like GTPase 4A)
- ASPM (assembly factor for spindle microtubules)
- ATXN10 (ataxin 10)
- B4GALT7 (beta-1,4-galactosyltransferase 7)
- BEX4 (brain expressed X-linked 4)
- C19orf53 (chromosome 19 open reading frame 53)
- CCDC30 (coiled-coil domain containing 30)
- CCNC (cyclin C)
- CDKN2D (cyclin dependent kinase inhibitor 2D)
- CHML (CHM like Rab escort protein)
- CMPK1 (cytidine/uridine monophosphate kinase 1)
- CPNE3 (copine 3)
- CREBL2 (cAMP responsive element binding protein like 2)
- DLGAP1 (DLG associated protein 1)
- EIF1 (eukaryotic translation initiation factor 1)
- EPRS1 (glutamyl-prolyl-tRNA synthetase 1)
- FKBP4 (FKBP prolyl isomerase 4)
- FXYD7 (FXYD domain containing ion transport regulator 7)
- GAL3ST1 (galactose-3-O-sulfotransferase 1)
- GUF1 (GTP binding elongation factor GUF1)
- GZMH (granzyme H)
- HLA-DRA (major histocompatibility complex, class II, DR alpha)
- HNRNPL (heterogeneous nuclear ribonucleoprotein L)
- HSPA1A (heat shock protein family A (Hsp70) member 1A)
- HTR2C (5-hydroxytryptamine receptor 2C)
- IL15 (interleukin 15)
- IL27RA (interleukin 27 receptor subunit alpha)
- INPP5B (inositol polyphosphate-5-phosphatase B)
- KCNJ12 (potassium inwardly rectifying channel subfamily J member 12)
- LHCGR (luteinizing hormone/choriogonadotropin receptor)
- LHX1 (LIM homeobox 1)
- LPGAT1 (lysophosphatidylglycerol acyltransferase 1)
- MISP (mitotic spindle positioning)
- NPR1 (natriuretic peptide receptor 1)
- NPR2 (natriuretic peptide receptor 2)
- NTRK1 (neurotrophic receptor tyrosine kinase 1)
- NUP133 (nucleoporin 133)
- PLEKHH3 (pleckstrin homology, MyTH4 and FERM domain containing H3)
- PRR5 (proline rich 5)
- PSMG1 (proteasome assembly chaperone 1)
- RBM6 (RNA binding motif protein 6)
- SMNDC1 (survival motor neuron domain containing 1)
- SNHG20 (small nucleolar RNA host gene 20)
- SPTAN1 (spectrin alpha, non-erythrocytic 1)
- SYNGR3 (synaptogyrin 3)
- TCEA2 (transcription elongation factor A2)
- TGFBR2 (transforming growth factor beta receptor 2)
- UBR5 (ubiquitin protein ligase E3 component n-recognin 5)
- WASHC3 (WASH complex subunit 3)
